LJP006 A549 24H-GSK-1904529A-0.37
Homo sapiens, Enrichr library LINCS L1000 Chem Pert

Set type: genes differentially expressed after treatment with a drug or compound
Resource: https://clue.io/

Up-regulated or higher (70):
- KRT23 (keratin 23)
- LDOC1 (LDOC1 regulator of NFKB signaling)
- CX3CL1 (C-X3-C motif chemokine ligand 1)
- TCF7L2 (transcription factor 7 like 2)
- NXN (nucleoredoxin)
- TNFSF10 (TNF superfamily member 10)
- SSPN (sarcospan)
- ADAT1 (adenosine deaminase tRNA specific 1)
- CRIM1 (cysteine rich transmembrane BMP regulator 1)
- GJA1 (gap junction protein alpha 1)
- DUSP6 (dual specificity phosphatase 6)
- MSMO1 (methylsterol monooxygenase 1)
- CD40 (CD40 molecule)
- SCD (stearoyl-CoA desaturase)
- CLU (clusterin)
- PEG10 (paternally expressed 10)
- AZGP1 (alpha-2-glycoprotein 1, zinc-binding)
- FDFT1 (farnesyl-diphosphate farnesyltransferase 1)
- SCGB2A2 (secretoglobin family 2A member 2)
- FN1 (fibronectin 1)
- DPYD (dihydropyrimidine dehydrogenase)
- LPAR6 (lysophosphatidic acid receptor 6)
- INSIG1 (insulin induced gene 1)
- YWHAE (tyrosine 3-monooxygenase/tryptophan 5-monooxygenase activation protein epsilon)
- LMO3 (LIM domain only 3)
- CITED2 (Cbp/p300 interacting transactivator with ED-rich tail 2)
- EIF1AY (eukaryotic translation initiation factor 1A Y-linked)
- ADA2 (adenosine deaminase 2)
- RNASE1 (ribonuclease A family member 1, pancreatic)
- ADAM9 (ADAM metallopeptidase domain 9)
- SMARCD3 (SWI/SNF related BAF chromatin remodeling complex subunit D3)
- MDFIC (MyoD family inhibitor domain containing)
- SLC1A1 (solute carrier family 1 member 1)
- ANXA4 (annexin A4)
- VTCN1 (V-set domain containing T cell activation inhibitor 1)
- ASPH (aspartate beta-hydroxylase)
- CAV1 (caveolin 1)
- DNAJA3 (DnaJ heat shock protein family (Hsp40) member A3)
- TFPI (tissue factor pathway inhibitor)
- DEPP1 (DEPP autophagy regulator 1)
- PLAAT3 (phospholipase A and acyltransferase 3)
- HOMER3 (homer scaffold protein 3)
- PAPSS2 (3'-phosphoadenosine 5'-phosphosulfate synthase 2)
- TF (transferrin)
- RNF128 (ring finger protein 128)
- FGG (fibrinogen gamma chain)
- MGP (matrix Gla protein)
- CA2 (carbonic anhydrase 2)
- FADS2 (fatty acid desaturase 2)
- PFKFB3 (6-phosphofructo-2-kinase/fructose-2,6-biphosphatase 3)
- TM4SF1 (transmembrane 4 L six family member 1)
- AGL (amylo-alpha-1,6-glucosidase and 4-alpha-glucanotransferase)
- EXT1 (exostosin glycosyltransferase 1)
- GIMAP6 (GTPase, IMAP family member 6)
- RGCC (regulator of cell cycle)
- FGFR2 (fibroblast growth factor receptor 2)
- DDX3Y (DEAD-box helicase 3 Y-linked)
- LDLR (low density lipoprotein receptor)
- PECAM1 (platelet and endothelial cell adhesion molecule 1)
- CHI3L1 (chitinase 3 like 1)
- IGL (immunoglobulin lambda locus)
- MCTP1 (multiple C2 and transmembrane domain containing 1)
- CTSS (cathepsin S)
- ENTPD1 (ectonucleoside triphosphate diphosphohydrolase 1)
- UGDH (UDP-glucose 6-dehydrogenase)
- CYBB (cytochrome b-245 beta chain)
- PLSCR4 (phospholipid scramblase 4)
- CAV2 (caveolin 2)
- DHCR24 (24-dehydrocholesterol reductase)
- JCHAIN (joining chain of multimeric IgA and IgM)

Down-regulated or lower (40):
DICER1, ATP6V1G1, USP7, ANP32E, GAL, RCAN1, AGR2, TNFAIP3, BAG2, ZNF586, TSPAN13, NPR3, G0S2, LOXL1, RPIA, S100P, CDC25A, POLE3, PGC, TLE1, LPL, NOP16, HSPB8, UGCG, TNC,
SFN, IFRD2, TIMM8B, XIST, NCBP2, E2F2, RRAGD, CDC42, AMD1, SNX11, IARS1, SFRP4, PRPF4, KLF4, GATA2
